# Monensin

Organism: Homo sapiens
Source: Enrichr library LINCS L1000 Chem Pert Consensus Sigs
Set type: genes differentially expressed after treatment with a drug or compound
Resource: https://maayanlab.cloud/sigcom-lincs/#/Download

Up-regulated or higher (244):
UGT2B28, PDGFRL, TOPBP1, PDE10A, CD9, GZMB, SQLE, TAC1, PSD3, HSD17B6, LRRC17, PRTN3, TMEM158, SLC2A10, CAPN2, APOA1, SLC27A2, PIM1, NDRG1, PPIB, CDK17, POLG2, STK26, CYBA, ZDHHC11,
AMIGO2, PSMG1, BASP1, TP53BP2, KLRK1, SLC38A1, ANXA10, HSPA2, PCK2, FBN2, NETO2, HSP90B1, PTBP3, PTGIS, SERPINE2, ANKRD28, ALDOB, SH3YL1, MAGEA3, C7, PLK2, ARPP19, HMGCS2, FNDC3B, MAP7,
PMAIP1, HEATR1, SRPX, SUPV3L1, ITM2C, MEIS2, PEG3, THBS2, FBP1, LGALS1, LAMP5, VCAM1, SLC12A2, APOB, AGTR1, MANF, GALNT7, TTN, LY6E, PTX3, UBE2A, CALU, FAM3C, VPS28, PRKACB,
GCH1, IKZF1, APOC3, COL10A1, S100A10, PON3, TGFBR3, PLA2G2A, MGAM, ASS1, TEX10, CCL19, FOXO4, FLT3, RABAC1, RHOB, ELANE, NBPF10, RHOBTB3, CACNA2D2, MMP11, DDIT4, ALDH1A3, PERP, IGFBP2,
TCN1, NKG7, TFF1, KRT7, MB, NTS, KRT20, CD55, ALDH3A1, HMOX1, HHEX, INHBA, ICAM1, PLIN2, SCGB2A2, GOLGA8A, TRPM4, SLC7A5, MDFIC, GNLY, PROS1, WIPI1, ANPEP, EIF3J, AZGP1,
ISG20, PLSCR4, CDH6, TARP, EIF5, CLDND1, TF, COLEC12, NFKBIB, ASAP2, MAGEB2, CRIP2, S100P, KRT19, EXOSC4, PDE1A, CXCL12, ADH1B, DSG3, SCRN1, LGMN, TM4SF1, GUSB, WT1, MGAT2,
TNKS2, SERPINB2, TGIF1, HPD, TNNI2, DHX29, PPP1R3C, BCHE, PCSK6, DGKD, ISOC1, ARPP21, DUSP5, FKBP11, DEFA5, CPS1, HSPA13, AADAC, TDO2, TFF3, CRIP1, CEACAM6, IL33R, CYB5R2, HOMER3,
TLE4, ACAT2, PLEK, SLC16A1, CYP4F2, KCNE4, FABP4, SEL1L3, PNMA2, GAS1, F13A1, ECM1, DPEP1, PCK1, DHRS2, SPOCK2, FABP1, FXYD3, SERPINA3, PLTP, AGT, TPD52, ZNF586, PDIA4, ADIRF,
GPRC5A, PTGER2, ADM, ITGB4, DEPTOR, PLAT, UAP1, CLU, ETNK1, SEL1L, AHSG, MAGEA6, STAT4, MSLN, SLC3A2, CSRP2, RGS16, ENPEP, RNH1, NFKB2, ATP2A3, GOLGA8H, MZB1, AGA, PDIA3,
PPP3CA, AQP3, IFI16, MXRA7, HERPUD1, PBLD, ITPRID2, UGT2B15, SLC39A6, QSOX1, MRPL18, CDK6, SFRP1, MAGEA12, ATP2B1, RBM34, GATM, SOBP, TRAPPC6A

Down-regulated or lower (246):
ACOT9, ACP5, ADA2, AKIRIN1, ANGPT2, AP1S1, APOBEC3A, ARG2, ARMCX2, ASCL1, ASRGL1, ATP5F1C, ATP6V0E2, ATP6V1D, ATP9B, BAD, BEX3, BHLHE41, BRD3OS, BST2, BTBD3, CAMK1, CBX1, CBX6, CCDC69,
CD14, CD177, CD1E, CD27, CD84, CDC25B, CDC42, CEACAM7, CEBPA, CEMIP2, CENPB, CHEK2, CHIT1, CHPT1, CIT, CKB, CNN3, COL1A1, COL1A2, COL3A1, CPM, CRK, CRYAB, CS, CSTA,
CTNND1, CTSH, CTSZ, CXCL13, CXCL5, CYBB, CYP4B1, DEFB1, DFFA, DIO2, DIRAS3, DLD, DLX5, DNALI1, E2F2, EDNRB, EGR2, EGR3, ESR1, ETFB, FASTKD5, FGFR2, GAL, GBP1, GBP2,
GDE1, GDI2, GJA1, GLTP, GM2A, GMFG, GNA11, GNS, GPC4, GPR143, GYG2, HACD3, HIPK1, HLF, HNMT, HSPA8, ID3, IDO1, IFI44L, INHBB, ISG15, ITGAE, ITGAV, ITPKB, JAG1,
KCNJ16, KCNK3, KCTD12, KIAA0232, KIF1A, KLHL27, KLK11, KPNA3, KPNA6, KRT14, KRT17, LAPTM4B, LAPTM5, LITAF, LSM1, LTA4H, LUM, LYRM4, MAFB, MALT1, MAP1B, MAPT, MAVS, MECOM, MED28,
METRN, MME, MMP1, MMP12, MMP7, MOAP1, MRPL49, MSX1, MTPAP, MUC4, MXRA5, MXRA8, NACC2, NBEA, NCF2, NCOR2, NDRG3, NEFH, NFIC, NFU1, NME4, NME5, NOL3, NRXN1, NUAK1,
NUDT15, NXN, OPHN1, PCSK1N, PCYOX1, PDPK1, PECR, PER3, PEX2, PGK1, PI3, PITX1, PLBD1, PLEKHA5, PLEKHB1, PLK1, PMEPA1, PNMA1, PNMA8A, POLR1D, PPP1CB, PRDX2, PTP4A2, RAB11FIP1, RANBP6,
RBM3, RBM47, RBP1, RERE, RFNG, RGCC, RIN2, RRAS, RREB1, RRM1, RXRA, S100A7, S100A9, SAC3D1, SAMM50, SCGB2A1, SEMA3A, SF1, SF3A1, SFPQ, SFTPB, SGMS1, SHROOM2, SLC29A1, SLC35F2,
SLC37A4, SLC47A1, SLC6A14, SMAD1, SMARCA1, SMCO4, SNX7, SORL1, SOX9, SPA17, SPINK5, SPRR1B, SSBP2, STK24, STX18, SULT1C2, TACC1, TAX1BP3, TBL1X, TFRC, TGM2, THYN1, TIMP2, TLN1, TMC5,
TNFSF10, TNFSF13, TNIP1, TOB1, TOB2, TPST2, TREM1, TRIB2, TRIM8, TSC22D1, TUBA4A, UBQLN2, UBXN7, UCP2, USP6NL, VAPB, WSB2, YME1L1, ZBTB18, ZMYM2, ZMYND8
